Organism: Homo sapiens
Source: Enrichr library LINCS L1000 Chem Pert
Set type: genes differentially expressed after treatment with a drug or compound
Resource: https://clue.io/

Up-regulated or higher (88):
- PTH (parathyroid hormone)
- CDH3 (cadherin 3)
- ACD (ACD shelterin complex subunit and telomerase recruitment factor)
- PGAM1 (phosphoglycerate mutase 1)
- FOXRED2 (FAD dependent oxidoreductase domain containing 2)
- C5 (complement C5)
- ITGA4 (integrin subunit alpha 4)
- PRKAG2 (protein kinase AMP-activated non-catalytic subunit gamma 2)
- DAPK1 (death associated protein kinase 1)
- NPHP4 (nephrocystin 4)
- ZXDC (ZXD family zinc finger C)
- TAF1A (TATA-box binding protein associated factor, RNA polymerase I subunit A)
- DHX9 (DExH-box helicase 9)
- MSX1 (msh homeobox 1)
- ALG12 (ALG12 alpha-1,6-mannosyltransferase)
- EMX1 (empty spiracles homeobox 1)
- ITIH4 (inter-alpha-trypsin inhibitor heavy chain 4)
- ARID4B (AT-rich interaction domain 4B)
- MPC2 (mitochondrial pyruvate carrier 2)
- CEP76 (centrosomal protein 76)
- MLEC (malectin)
- LOX (lysyl oxidase)
- ASRGL1 (asparaginase and isoaspartyl peptidase 1)
- NCR3 (natural cytotoxicity triggering receptor 3)
- BEX4 (brain expressed X-linked 4)
- ADH5 (alcohol dehydrogenase 5 (class III), chi polypeptide)
- WSB1 (WD repeat and SOCS box containing 1)
- DPF2 (double PHD fingers 2)
- CA4 (carbonic anhydrase 4)
- HDAC6 (histone deacetylase 6)
- GRIK1 (glutamate ionotropic receptor kainate type subunit 1)
- ACP1 (acid phosphatase 1)
- SNCA (synuclein alpha)
- ING1 (inhibitor of growth family member 1)
- APOBEC3B (apolipoprotein B mRNA editing enzyme catalytic subunit 3B)
- ANP32A (acidic nuclear phosphoprotein 32 family member A)
- AICDA (activation induced cytidine deaminase)
- MTMR7 (myotubularin related protein 7)
- IPPK (inositol-pentakisphosphate 2-kinase)
- CHAC1 (ChaC glutathione specific gamma-glutamylcyclotransferase 1)
- NR0B2 (nuclear receptor subfamily 0 group B member 2)
- FBXO9 (F-box protein 9)
- FOSL2 (FOS like 2, AP-1 transcription factor subunit)
- RAD50 (RAD50 double strand break repair protein)
- MBNL1 (muscleblind like splicing regulator 1)
- PIGF (phosphatidylinositol glycan anchor biosynthesis class F)
- KLHL27 (kelch like family member 27)
- RPA2 (replication protein A2)
- ITGB1BP1 (integrin subunit beta 1 binding protein 1)
- CPD (carboxypeptidase D)
- PGGHG (protein-glucosylgalactosylhydroxylysine glucosidase)
- APOBEC3A (apolipoprotein B mRNA editing enzyme catalytic subunit 3A)
- GDI2 (GDP dissociation inhibitor 2)
- INF2 (inverted formin 2)
- APOE (apolipoprotein E)
- GRID2 (glutamate ionotropic receptor delta type subunit 2)
- ENTREP3 (endosomal transmembrane epsin interactor 3)
- BMP10 (bone morphogenetic protein 10)
- CRISP1 (cysteine rich secretory protein 1)
- TCP11L1 (t-complex 11 like 1)
- COPS7B (COP9 signalosome subunit 7B)
- ARIH1 (ariadne RBR E3 ubiquitin protein ligase 1)
- COLGALT2 (collagen beta(1-O)galactosyltransferase 2)
- MAP2K2 (mitogen-activated protein kinase kinase 2)
- SRCAP (Snf2 related CREBBP activator protein)
- MARS1 (methionyl-tRNA synthetase 1)
- CCL25 (C-C motif chemokine ligand 25)
- MICALL1 (MICAL like 1)
- CLOCK (clock circadian regulator)
- CYP2E1 (cytochrome P450 family 2 subfamily E member 1)
- ZWINT (ZW10 interacting kinetochore protein)
- CTSE (cathepsin E)
- MEIS3P1 (Meis homeobox 3 pseudogene 1)
- ITGAV (integrin subunit alpha V)
- GCFC2 (GC-rich sequence DNA-binding factor 2)
- HNRNPH2 (heterogeneous nuclear ribonucleoprotein H2)
- ASPN (asporin)
- NBR1 (NBR1 autophagy cargo receptor)
- C11orf71 (chromosome 11 open reading frame 71)
- C2CD5 (C2 calcium dependent domain containing 5)
- KAZN (kazrin, periplakin interacting protein)
- TRIM13 (tripartite motif containing 13)
- ZXDB (zinc finger X-linked duplicated B)
- CD84 (CD84 molecule)
- ABI2 (abl interactor 2)
- CLCNKB (chloride voltage-gated channel Kb)
- UBQLN2 (ubiquilin 2)
- DEFB1 (defensin beta 1)

Down-regulated or lower (41):
CDKN2A CDC14B CA5BP1 BATF TXNL4B B3GALT1 STAT5B HLA-DMA AGK DRAM1 CLN3 NALF2 GFI1B FN1 APOO HSPH1 COL10A1 CSGALNACT2 CLDN7 LINC00574 EML3 DRD1 TMEM267 BTF3 AQP1
AMPD1 MELK BIN1 CYLD GTPBP2 HEATR1 HCG4 DOK4 ARPC4 CLEC16A CETP KLHL21 CENPC CCNF ATP2B1 CUL9

Gene list: CPC006 HCC15 6H-tyrphostin ag 1478-56.78
